# Helveticoside

Organism: Homo sapiens
Source: Enrichr library LINCS L1000 Chem Pert Consensus Sigs
Set type: genes differentially expressed after treatment with a drug or compound
Resource: https://maayanlab.cloud/sigcom-lincs/#/Download

Up-regulated or higher (245):
ACOT9, ADAMTS1, ADGRG6, ADM, AEBP1, AGFG1, AKT3, ALCAM, ALDH1A3, ALG5, AMOTL2, ANKRD28, ANXA3, APOLD1, AREG, ARHGAP29, ASPN, ASS1, ATF1, ATF3, ATP6V1G1, BCL10, BMP2, BTG1, BTG3,
C7, CAVIN2, CCL2, CCL20, CCN1, CCN2, CCND1, CCNL1, CD27, CD55, CD69, CDKN1A, CELF2, CEMIP, CFLAR, CHIC2, CLDN1, CLIC5, COL11A1, COL14A1, COMP, COQ10B, COX17, CPA3, CPM,
CRISPLD2, CRY1, CSGALNACT1, CSGALNACT2, CST6, CTNNAL1, CTSK, CXADR, CXCL1, CXCL2, CXCL3, CXCL8, CYP1B1, DPM3, DUSP1, DUSP5, DUSP6, EDEM1, EDN1, EFNA1, EGFR, EGR1, EIF1, ELF1, EMP1,
EMP3, ENTPD4, ETS1, ETS2, F3, FKBP14, FNDC3B, FOS, FOSB, FOSL1, FST, FSTL1, FUBP1, FXYD5, FZD6, GABPB1, GADD45A, GADD45B, GATA6, GLIPR1, GLS, GNG5, GOLT1B, GPRC5A, GSTM3,
HBEGF, HDAC9, HHEX, HIPK3, HSPA13, ID4, IER3, IL1A, IL6, IL6ST, IL7R, INHBA, INSR, IRS1, ISG20, JAG1, JARID2, JMJD1C, JUN, JUNB, KDM6B, KIAA0753, KLF10, KLF2, KLF4,
KLF6, KLF7, KLF9, KLK10, KLK11, KRT19, LCN2, LEF1, LEPROT, LIF, LRRC15, LSM7, LY96, MAFF, MAP1LC3B, MCL1, MED21, MMP19, MOB4, MYB, MYDGF, N4BP2L2, NAMPT, NFKBIA, NMT2,
NPC1, NR4A1, NR4A2, NUP58, ODC1, OLFM4, PCDH17, PELI2, PHACTR2, PHF20, PHLDA2, PLAC8, PLAT, PLAU, PLAUR, PMAIP1, PNISR, POLR1D, PPP1R15A, PTBP2, PTGS2, RAB11FIP2, RDH11, RELB, RGCC,
RGS10, RGS16, RLF, RND3, RP2, RPL36, RRP12, RYBP, S100A8, S100A9, S100P, SAMD4A, SAT1, SCD5, SEC61G, SELENOF, SERINC5, SERPINB2, SERPINF1, SERPING1, SERTAD2, SFRP4, SGPP1, SIK1, SINHCAF,
SLC19A2, SLC25A24, SLC25A32, SLC39A8, SLC7A11, SMAD3, SNAI2, SNAPC1, SPRY1, STK26, STOM, SWAP70, TACSTD2, TFPI2, THBD, THBS1, TIMM9, TIPARP, TM4SF1, TM9SF3, TMEM123, TNFAIP3, TNFRSF10B, TNFRSF12A, TPSAB1,
TPSB2, TSC22D2, TUFT1, TXNIP, UBE2E1, UFM1, UGCG, UPP1, UQCR11, UXT, VEGFA, VLDLR, WEE1, WSB1, YAP1, YRDC, ZBED2, ZBTB10, ZFP36, ZFP36L2

Down-regulated or lower (244):
A2M, ABCC3, ACAT2, ACOT7, ACTA1, ACTG2, AHNAK2, AK1, AKR1B1, AKR1B10, AKR1C3, ALAD, ALDH5A1, ALDH9A1, AMDHD2, AMZ2, ANKMY2, ANPEP, AP2M1, APEX1, APLP1, ARG1, ASB13, ASRGL1, ASTN2,
ATMIN, ATP13A2, ATP1A2, ATP2A2, ATP2B2, ATP6V0E2, B4GAT1, BAG3, BEX3, BIN1, BPHL, BSCL2, BZW2, C1QA, C1QB, C1RL, C2CD5, CA12, CA2, CALML3, CALML5, CANT1, CAPN3, CAPRIN1, CAT,
CBR1, CBR3, CCDC86, CCDC92, CCNF, CCR5, CCT4, CD14, CD59, CDK5, CDK9, CDKN2C, CES2, CETN2, CGRRF1, CHI3L1, CNPY3, CP, CRISP3, CRYAB, CRYBG1, CRYM, CSK, CX3CR1, CXCL12,
CYBB, CYBC1, CYP3A5, DAPK1, DENND1B, DGKZ, DIXDC1, DNAJA1, DNAJB1, DPYSL2, ECI2, EEF1A2, EGLN3, EHMT2, EIF5, EXOSC4, FABP3, FABP5, FABP7, FBXO9, FEN1, FGL2, FTO, FUT8, FXYD2,
FZD2, G6PD, GALNT6, GAS2, GATM, GDI2, GMDS, GPD1L, GPI, GSTA1, HCK, HMOX2, HOXB7, HPGD, HSP90AA1, HSP90AB1, HSPA1A, HSPA2, HSPA6, HSPA8, HSPH1, HTATIP2, IDH1, IFIT1, IFRD2,
IL17RB, IMPA2, INTS3, ITGAM, IVNS1ABP, JADE2, KCTD12, KEAP1, KLHDC3, L1CAM, LGALS3, LIPA, MAF, MAFB, MDH1, MEA1, MEN1, MGP, MNDA, MS4A6A, MSRB1, MYBPC1, NAGPA, NCALD, NDRG2,
NES, NFATC3, NHERF1, NPEPL1, NQO1, NQO2, NR1H3, NSDHL, NSF, OAT, PAAF1, PCSK1N, PIK3C2B, PIP4K2B, PIR, PITX1, PKM, PLBD1, PLEKHB1, PLK1, PLP1, PNMA2, PON2, POSTN, PPP1R1A,
PPP1R3C, PPP3CA, PRKCB, PRPF4, PRR4, PRUNE2, PSMD2, PTN, PTPRN2, PURA, RAB40B, RAP2A, RGS19, RNASET2, RPP40, RRS1, RXRA, S100B, SALL2, SCGN, SET, SEZ6L2, SH3GLB2, SHMT1, SIX1,
SLC1A1, SLC27A2, SLC2A4RG, SLC2A5, SLC35E2B, SLC37A4, SLC6A8, SNRNP25, SORBS1, SOX10, SPATA20, STARD7, STATH, STEAP3, STX10, SULT1C2, SUOX, SYNM, TBC1D16, TCAP, TCN1, TDO2, TLR4, TM7SF2, TMEM14A,
TNFSF10, TPBG, TPM2, TRAK2, TRIM9, TSLIG3A, TSPAN8, TUBA1A, TUBA4A, TUBB2A, TUBB3, TUBB4B, TUBG1, TWF2, UBL4A, UCP2, UGT2A3, VASH1, WFS1
